COPB1
Homo sapiens, CM4AI KOLF21J CRISPRi Gene Perturbation Atlas, Harmonizome

Up-regulated genes (114):
PRDM14, UTP25, TAF1C, AHSP, TMSB15C, OSER1, CCDC148, CYB5B, DNASE1L1, NGFR, L3MBTL2, CAMSAP3, RNF215, LRRC49, MFSD12, MBLAC1, PRH1, NMNAT3, COG4, RAB6B, CRIM1, FREM3, TIPE1, TTLL1, BRF1,
ZNF275, SPATA33, MELTF, FAM193A, DVL2, KLHL36, ADAMTSL1, PIGP, RUSF1, TMEM121B, APC2, OLFML2A, LRCH2, ID4, FAM162B, RIPK2, NFKBIZ, CUL4A, CRYGD, ZNF672, DLGAP2, UPP1, LRP4, MYEF2, MVB12B,
PML, ZBTB38, CCDC3, PCNX3, NMNAT1, GRID2IP, C16orf95, MAPT, ADAMTS8, P3H3, PRKG2, CCDC200, ANO1, H2BC10, PASK, ZSWIM8, TAF2, PLEKHG1, QRSL1, TRAPPC10, CHRNA7, SUSD4, GAS2L1, SLC8A2, GREB1L,
PACSIN3, ARFIP2, SPATA6, B3GALNT1, CCDC184, HDAC6, MIF4GD, APH1B, PVR, FTSJ1, DYNC2I1, MKS1, KCTD10, NELFCD, CC2D1A, TBXAS1, CCDC102B, ZSCAN1, ITPRIPL1, ZBED8, ZBTB14, NOXA1, PDE11A, ADARB1, KIAA0319,
CNGA1, TP53I3, SMIM10L2A, C11orf98, NXF1, ALDH1A3, PXYLP1, ZSCAN26, SLC35F4, SPATA20, ALKAL2, AHR, SH2B1, CDC42EP2
